SA-103021
Homo sapiens, Enrichr library LINCS L1000 Chem Pert Consensus Sigs

Set type: genes differentially expressed after treatment with a drug or compound
Resource: https://maayanlab.cloud/sigcom-lincs/#/Download

Up-regulated or higher (249):
RNPEP, RAB33A, ACADL, USP22, SLC12A1, MYOT, CENPU, PLAT, RUSC1, TIGAR, SVIL, KIF11, SPDL1, DEFA4, MAGEA4, RETREG1, CHSY1, PIN1, SLCO3A1, MMP8, ALCAM, CLINT1, PACSIN3, CDC42EP3, INHBA,
NEFM, RYR1, PUS7, FGL2, TCN1, IFT57, PGLYRP1, GABRP, VLDLR, PRC1, AKAP12, SLC47A1, ANXA6, NPY1R, P2RX5, CSRP1, FRZB, DNAJB1, PARP2, MCM3, LAMB3, WDR41, ARG2, NCOR2, CAND1,
CDK6, GINS3, SFRP1, TTC19, PRMT1, TCF21, IL32, PALLD, RET, DLD, RBP1, CASP10, KIF20A, CD74, MAST4, GYS1, NR1H2, RASIP1, NT5DC2, KRT13, COL9A3, RTN2, ACTC1, SCNN1B, ATP8A1,
COL16A1, FZD2, PEBP1, CEACAM8, HOXC6, SCGB1A1, DACH1, NREP, RRM1, MTDH, BCL7A, APBB2, TYMS, IL6, PLSCR3, CDC23, MYH11, COL9A2, MAGEA1, ADGRL2, NELL2, KLHL41, TIMM9, CAP2, IL16,
OLFM4, MAGEA12, PWP1, CA3, CDH13, FOXE1, TBC1D9B, GNAS, MAB21L2, POLR3B, DSC3, AQP3, CLTB, S100A8, PCLAF, NELL1, ALOX5AP, TENM3, GBP1, ME2, KLK2, IFI16, TNIP1, PXDN, MCM10,
SLC25A11, CARM1, RAPGEF5, L1CAM, ACTN4, KRT7, POU2AF1, SLC6A15, S100A12, TCF7L1, FEN1, LIMCH1, CCL5, ATOX1, CSRP3, PBK, FIS1, HBB, UBE2J1, HMOX2, BIRC5, PTEN, GPRC5A, RRM2, DES,
ANXA3, BHLHE41, TPM3, CD38, ISG20, NES, MAGEA6, DNAJC1, TCEA2, POLR2A, HNRNPAB, EPN2, MPPED2, GTPBP8, S100A9, TDG, MSLN, SUV39H1, TACSTD2, P3H2, DENND1B, TMEM243, CSGALNACT1, SLCO1B3, CDK18,
SACS, CXCL1, SOX11, KRT17, LIPG, RFC5, THBS4, PTTG1, HS3ST3A1, CEACAM6, MSRB2, MYH3, SYNM, NR2F2, NKX3-1, MAGEA3, DTL, EPHB2, STC1, CA9, PNPLA6, B4GALT6, KLK3, LTBP4, MBD2,
TAGLN, TNFSF10, RPRD2, FABP5, SERPINB5, CLIC5, TNNI1, SLPI, CKAP4, MYH2, PIMREG, CNPY3, MSMB, SMPX, KRT15, ITGAE, ENC1, MBNL2, CIAPIN1, SIX1, CCDC88C, FBXO11, USP13, NETO2, CLCA2,
SDC1, BPI, FXYD3, TNNI2, LMNB1, TLE4, FABP6, GNPTAB, LAMP5, OGFRL1, FZD10, MDFIC, TNNC1, CAPNS1, TTN, PPP1R13B, TOP2A, ACP5, CCNB2, GYG1, CKM, TRIM44, GLRX2, MCOLN1

Down-regulated or lower (246):
IQCK, ALB, GULP1, RGCC, GLDC, CYB5A, PON2, COL5A2, ATP2B2, ABCC3, TNFRSF11B, LST1, CD36, TUBB2A, PCK1, PROM1, PECR, DVL3, APOH, COL6A1, SPARCL1, HTRA1, SDC4, ABCA8, CDH11,
GRB7, MXI1, TPST2, PDP1, NFE2, ANKRD28, TFPI2, PCOLCE, CPT1A, TMC5, HNMT, PTGDS, TCEAL9, DUSP5, AQP1, APOB, CPVL, METTL5, COL1A2, CHN1, HSPA2, TENT5A, LPAR1, SDC3, COL15A1,
ZBTB18, AHSG, TF, LUM, SERPINH1, CFD, ZNF91, PDGFD, VPS72, MXRA8, COL3A1, AKR1C3, UROD, PMEL, POLR2K, METRN, CGA, CLU, GLUD2, DEFB1, IER5, HMOX1, COG2, CPE, SSBP2,
TMEM14B, BEX4, ANXA1, BEX1, LGALS3, FGB, SYBU, SMARCA1, VAT1, PRDX1, TM4SF4, AKR1C1, SERPINF1, RBP4, HEPH, SLC30A1, TWIST1, COL6A2, IDS, CNN3, EIF5A, ATF3, CCL20, RSRP1, SST,
PPOX, ESD, COL11A1, LAGE3, DCN, GPC4, THBS2, SCARB2, TSPAN31, S100A10, RARRES1, PFN2, CFB, ANXA5, HPGD, PEG10, FGA, HAL, PRSS3, HIC2, IL1R1, TTC39A, FOLR2, CRIP1, AFP,
GSR, COLEC12, PROS1, C5, GDF15, UGDH, FGFR1, IGFBP1, UBR5, ALDH1A1, RCAN2, CPA3, VWA5A, CITED2, PRKAR2B, FGG, AHNAK2, NEU1, NQO1, FAXDC2, FAM117A, AZIN1, FGL1, KDELR3, CFI,
SOX9, KCNE4, CHL1, MAL, OGT, IFITM1, IFI6, DNAJC12, F13A1, ATP6V1D, DLK1, CP, FST, ID4, MOSPD1, GLUL, ENPP1, GATM, CX3CR1, CLEC11A, MMD, NUPR1, PDLIM1, LMO2, CLDN10,
FCGBP, HP, TFPI, HOXB2, APOA2, ZNF124, TOB1, LCK, GPM6B, SLC20A1, DPP4, RAMP1, DNMT3B, SLC38A2, ATP6V1C1, HOPX, CHAC1, SELENOP, PNMA1, MAOB, PEG3, FTH1, SPRED2, EPHX1, DDIT3,
QPCT, AGT, SPINK1, SLC37A4, RND3, MPP1, ECM2, PLAAT3, CTSK, PDGFA, SRC, EFHD1, ASPH, GLUD1, TXNIP, SPINK2, ITIH2, CD99, ADIRF, STT3A, SFXN3, CDC20, AKR1C2, SLC26A3, BIK,
DKK1, SCG2, COL6A3, PLIN2, AMBP, CD52, C1S, SERPINI1, CFH, GJA1, AKR1B10, ADGRG2, VNN1, EIF2S3, CHI3L1, DDIT4, THY1, ID1, MAP1A, P4HTM, TGIF1
